CPC005 PC3 6H-splitomicin-10.0
Homo sapiens, Enrichr library LINCS L1000 Chem Pert

Set type: genes differentially expressed after treatment with a drug or compound
Resource: https://clue.io/

Up-regulated or higher (11):
BMP8B, CASP10, CBLB, CCZ1, DNASE2, DPYD, FGFR2, HTR3A, KRIT1, PGM1, RRN3

Down-regulated or lower (36):
CDC14B, TMEM230, BTF3P11, IL16, ZXDC, KAT7, RREB1, PRY, RPAIN, GAPDH, GMPPA, ADRA1A, HLA-DRA, ITGA10, KHDRBS3, LMX1B, REEP4, SUB1, NPEPL1, PRPF18, LIMCH1, ZXDB, TFCP2, ZNF83, ENPP1,
PKLR, NAXD, ZWILCH, HHLA1, AHNAK, RPA1, MAU2, ZWINT, WASHC3, ZNF821, GNAI3
